Gene set: CPC006 HCT116 6H-retinoic acid-40.0
Species: Homo sapiens
Database: Enrichr library LINCS L1000 Chem Pert
Set type: genes differentially expressed after treatment with a drug or compound
Resource: https://clue.io/

Up-regulated or higher (94):
ABCA1, ALDH18A1, ALDOB, AMT, AMZ2, ANKRD12, ANXA11, AOX1, AP3S2, APEH, APOA1, APOOL, ARHGEF7, ARL2BP, ASCC1, ATP13A1, ATP5MG, B3GALT1, B9D2, BBX, BCKDK, BCL10, BECN1, BHMT2, BMP15,
C8orf44, CACNA1G, CASKIN2, CD44, CD53, CD55, CD81, CDHR1, CEP68, CEP97, CGGBP1, CGREF1, CHD1L, CLN3, CLOCK, CLU, CMAS, CRELD2, CRY2, CTF1, DENR, DERA, DICER1, DOCK6, DR1,
ELP1, ENSA, EP300, EPS15, ERGIC3, ERLIN1, F13B, GTF2H3, HADHA, HILPDA, HSP90B1, HSPH1, IGFBP1, INPP1, ITGB3BP, KCNMA1, LDB1, LDB3, LDOC1, LILRB3, LOXL1, LPCAT4, MBNL2, MIA2, NPM1,
NPR2, NR0B1, NR0B2, NR3C1, NTRK2, OLFML2B, PLEKHH3, PPP1R17, PSME4, PTK2B, RAB11B, SATB1, SLC35F2, SLC52A1, SMC1A, SYNGR3, TMEM258, TSPAN3, WDR26

Down-regulated or lower (51):
ACAA2, ADAM17, AK2, APBB2, ATP2B3, ATP2C1, ATRAID, ATRX, BCL6, BHLHE40, BMP7, CALU, CCL18, CD320, CIAPIN1, COCH, COL4A3, COPS7B, COPS8, COPZ1, CPSF7, DTNA, EIF2B3, HAVCR1, HRH1,
METRN, MLEC, NEU2, NOX4, NPEPL1, NQO2, PDLIM2, PGAM1, PLXNA1, POU3F2, PPAN, PPP1CA, REEP4, RIPOR1, RPA1, RPL31, RREB1, RUVBL1, SOX11, TNFRSF4, UGDH, VAV3, WNT7A, WSB2, YME1L1,
ZNF395
